Organism: Homo sapiens
Source: Harmonizome dataset LINCS L1000 CMAP Signatures of Differentially Expressed Genes for Small Molecules
Set type: small molecule perturbation
Association: gene-small molecule associations by differential expression of gene following small molecule perturbation
Measurement: gene expression by L1000 assay

Increased expression (76):
- MT1F (metallothionein 1F)
- CTDSP2 (CTD small phosphatase 2)
- ZKSCAN1 (zinc finger with KRAB and SCAN domains 1)
- MT1X (metallothionein 1X)
- DEGS1 (delta 4-desaturase, sphingolipid 1)
- NFIL3 (nuclear factor, interleukin 3 regulated)
- GFOD1 (Gfo/Idh/MocA-like oxidoreductase domain containing 1)
- RB1CC1 (RB1 inducible coiled-coil 1)
- RETREG1 (reticulophagy regulator 1)
- CFD (complement factor D)
- ENPP2 (ectonucleotide pyrophosphatase/phosphodiesterase 2)
- MT2A (metallothionein 2A)
- IFI16 (interferon gamma inducible protein 16)
- TRBC1 (T cell receptor beta constant 1)
- GLRX (glutaredoxin)
- MSN (moesin)
- CEBPD (CCAAT enhancer binding protein delta)
- LTF (lactotransferrin)
- HMG20B (high mobility group 20B)
- ITPR2 (inositol 1,4,5-trisphosphate receptor type 2)
- HBP1 (HMG-box transcription factor 1)
- MT1HL1 (metallothionein 1H like 1)
- MAN1A1 (mannosidase alpha class 1A member 1)
- CSGALNACT1 (chondroitin sulfate N-acetylgalactosaminyltransferase 1)
- TBC1D9 (TBC1 domain family member 9)
- BTG1 (BTG anti-proliferation factor 1)
- MAOA (monoamine oxidase A)
- THBS1 (thrombospondin 1)
- ADAMDEC1 (ADAM like decysin 1)
- CLU (clusterin)
- GABARAPL1 (GABA type A receptor associated protein like 1)
- MT1G (metallothionein 1G)
- MAF (MAF bZIP transcription factor)
- ARMCX6 (armadillo repeat containing X-linked 6)
- FOXO1 (forkhead box O1)
- FGFR1 (fibroblast growth factor receptor 1)
- RNF13 (ring finger protein 13)
- MBNL1 (muscleblind like splicing regulator 1)
- PECAM1 (platelet and endothelial cell adhesion molecule 1)
- TFPI (tissue factor pathway inhibitor)
- MT1E (metallothionein 1E)
- PIR (pirin)
- PTGDS (prostaglandin D2 synthase)
- KCTD12 (potassium channel tetramerization domain containing 12)
- LHFPL2 (LHFPL tetraspan subfamily member 2)
- MT1H (metallothionein 1H)
- CST3 (cystatin C)
- STAG2 (STAG2 cohesin complex component)
- ITM2A (integral membrane protein 2A)
- WDTC1 (WD and tetratricopeptide repeats 1)
- SELENOP (selenoprotein P)
- BRCA1 (BRCA1 DNA repair associated)
- CDKN1C (cyclin dependent kinase inhibitor 1C)
- MTUS1 (microtubule associated scaffold protein 1)
- MBNL2 (muscleblind like splicing regulator 2)
- TXNIP (thioredoxin interacting protein)
- RNASE4 (ribonuclease A family member 4)
- NCOA3 (nuclear receptor coactivator 3)
- RARRES1 (retinoic acid receptor responder 1)
- FAXDC2 (fatty acid hydroxylase domain containing 2)
- DEPP1 (DEPP autophagy regulator 1)
- TGFBR3 (transforming growth factor beta receptor 3)
- GLUL (glutamate-ammonia ligase)
- IGF1R (insulin like growth factor 1 receptor)
- MT1M (metallothionein 1M)
- SLC16A7 (solute carrier family 16 member 7)
- ANG (angiogenin)
- TMT1A (thiol methyltransferase 1A)
- BBX (BBX high mobility group box domain containing)
- ERBB3 (erb-b2 receptor tyrosine kinase 3)
- 1060P11.3
- TMEM106B (transmembrane protein 106B)
- ZBTB16 (zinc finger and BTB domain containing 16)
- GPX3 (glutathione peroxidase 3)
- HSD17B11 (hydroxysteroid 17-beta dehydrogenase 11)
- CAV1 (caveolin 1)

Decreased expression (78):
- CD200 (CD200 molecule)
- SFN (stratifin)
- LAMA3 (laminin subunit alpha 3)
- RRS1 (regulator of ribosome synthesis 1)
- HOPX (HOP homeobox)
- INHBA (inhibin subunit beta A)
- UBE3C (ubiquitin protein ligase E3C)
- TP53BP2 (tumor protein p53 binding protein 2)
- HPGD (15-hydroxyprostaglandin dehydrogenase)
- HMGA2 (high mobility group AT-hook 2)
- KRT7 (keratin 7)
- KLK10 (kallikrein related peptidase 10)
- CRISP3 (cysteine rich secretory protein 3)
- KRT4 (keratin 4)
- LRP8 (LDL receptor related protein 8)
- BAALC (BAALC binder of MAP3K1 and KLF4)
- S100A2 (S100 calcium binding protein A2)
- AQP3 (aquaporin 3 (Gill blood group))
- LAMP5 (lysosome associated membrane protein 5)
- GPRC5A (G protein-coupled receptor class C group 5 member A)
- SLPI (secretory leukocyte peptidase inhibitor)
- SYNCRIP (synaptotagmin binding cytoplasmic RNA interacting protein)
- FOSL1 (FOS like 1, AP-1 transcription factor subunit)
- TIMM9 (translocase of inner mitochondrial membrane 9)
- SERHL2 (serine hydrolase like 2)
- TFRC (transferrin receptor)
- CD24 (CD24 molecule)
- CXCL8 (C-X-C motif chemokine ligand 8)
- MYC (MYC proto-oncogene, bHLH transcription factor)
- DUSP4 (dual specificity phosphatase 4)
- PFKP (phosphofructokinase, platelet)
- DUSP6 (dual specificity phosphatase 6)
- CXCL2 (C-X-C motif chemokine ligand 2)
- MMP7 (matrix metallopeptidase 7)
- IL1RN (interleukin 1 receptor antagonist)
- INHBB (inhibin subunit beta B)
- KAZN (kazrin, periplakin interacting protein)
- RPL37A (ribosomal protein L37a)
- MOXD1 (monooxygenase DBH like 1)
- DDIT4 (DNA damage inducible transcript 4)
- SHB (SH2 domain containing adaptor protein B)
- CNPY3 (canopy FGF signaling regulator 3)
- TACSTD2 (tumor associated calcium signal transducer 2)
- TBC1D31 (TBC1 domain family member 31)
- KRT6A (keratin 6A)
- PNN (pinin, desmosome associated protein)
- HBEGF (heparin binding EGF like growth factor)
- EDNRA (endothelin receptor type A)
- TCF7L2 (transcription factor 7 like 2)
- PPIF (peptidylprolyl isomerase F)
- LCN2 (lipocalin 2)
- SCEL (sciellin)
- MEIS2 (Meis homeobox 2)
- PLK2 (polo like kinase 2)
- GEM (GTP binding protein overexpressed in skeletal muscle)
- CAPN2 (calpain 2)
- S100A6 (S100 calcium binding protein A6)
- SDC1 (syndecan 1)
- HES1 (hes family bHLH transcription factor 1)
- EMP1 (epithelial membrane protein 1)
- GRIA2 (glutamate ionotropic receptor AMPA type subunit 2)
- MYH10 (myosin heavy chain 10)
- MEIS1 (Meis homeobox 1)
- ACADM (acyl-CoA dehydrogenase medium chain)
- CCND1 (cyclin D1)
- AUTS2 (activator of transcription and developmental regulator AUTS2)
- HBB (hemoglobin subunit beta)
- RGS1 (regulator of G protein signaling 1)
- CEACAM6 (CEA cell adhesion molecule 6)
- VCAN (versican)
- ID4 (inhibitor of DNA binding 4)
- PAM (peptidylglycine alpha-amidating monooxygenase)
- S100A8 (S100 calcium binding protein A8)
- PHLDA1 (pleckstrin homology like domain family A member 1)
- CD55 (CD55 molecule (Cromer blood group))
- LAMC2 (laminin subunit gamma 2)
- MSLN (mesothelin)
- GRWD1 (glutamate rich WD repeat containing 1)

Gene set: BRD-K99818283_PIK-90_RMGI_6.0_h_10.0_um
